LJP006 SKBR3 3H-BMS-345541-0.37
Homo sapiens, Enrichr library LINCS L1000 Chem Pert

Set type: genes differentially expressed after treatment with a drug or compound
Resource: https://clue.io/

Up-regulated or higher (66):
- A2M (alpha-2-macroglobulin)
- ADGRG2 (adhesion G protein-coupled receptor G2)
- AKR1C3 (aldo-keto reductase family 1 member C3)
- ARPP19 (cAMP regulated phosphoprotein 19)
- BDH2 (3-hydroxybutyrate dehydrogenase 2)
- BHLHE40 (basic helix-loop-helix family member e40)
- CCL19 (C-C motif chemokine ligand 19)
- CD34 (CD34 molecule)
- CRIP1 (cysteine rich protein 1)
- CYP4B1 (cytochrome P450 family 4 subfamily B member 1)
- DDX42 (DEAD-box helicase 42)
- EMP1 (epithelial membrane protein 1)
- ENPP2 (ectonucleotide pyrophosphatase/phosphodiesterase 2)
- EPHX1 (epoxide hydrolase 1)
- ESR1 (estrogen receptor 1)
- FASTKD5 (FASTK mitochondrial RNA regulator 5)
- FN1 (fibronectin 1)
- FOS (Fos proto-oncogene, AP-1 transcription factor subunit)
- FRZB (frizzled related protein)
- GPC4 (glypican 4)
- GPRC5B (G protein-coupled receptor class C group 5 member B)
- GYPC (glycophorin C (Gerbich blood group))
- HPGD (15-hydroxyprostaglandin dehydrogenase)
- ID1 (inhibitor of DNA binding 1)
- IFITM1 (interferon induced transmembrane protein 1)
- IL1R2 (interleukin 1 receptor type 2)
- ISYNA1 (inositol-3-phosphate synthase 1)
- ITM2C (integral membrane protein 2C)
- JADE2 (jade family PHD finger 2)
- LAPTM4A (lysosomal protein transmembrane 4 alpha)
- LOC100505650
- MAL (mal, T cell differentiation protein (MAL blood group))
- MB (myoglobin)
- MBD4 (methyl-CpG binding domain 4, DNA glycosylase)
- MMP9 (matrix metallopeptidase 9)
- MPZL1 (myelin protein zero like 1)
- MSX1 (msh homeobox 1)
- MYBPC1 (myosin binding protein C1)
- MYOT (myotilin)
- NRIP1 (nuclear receptor interacting protein 1)
- NSG1 (neuronal vesicle trafficking associated 1)
- PBXIP1 (PBX homeobox interacting protein 1)
- PEG3 (paternally expressed 3)
- PELI1 (pellino E3 ubiquitin protein ligase 1)
- PRKCQ (protein kinase C theta)
- RBKS (ribokinase)
- RHOH (ras homolog family member H)
- RPS11 (ribosomal protein S11)
- SERPINA5 (serpin family A member 5)
- SH3BGR (SH3 domain binding glutamate rich protein)
- SLC26A2 (solute carrier family 26 member 2)
- SLC47A1 (solute carrier family 47 member 1)
- SLC5A3 (solute carrier family 5 member 3)
- SLN (sarcolipin)
- SPON1 (spondin 1)
- SPTLC2 (serine palmitoyltransferase long chain base subunit 2)
- TMEM243 (transmembrane protein 243)
- TNNC2 (troponin C2, fast skeletal type)
- TNNT1 (troponin T1, slow skeletal type)
- TOX (thymocyte selection associated high mobility group box)
- TPD52L1 (TPD52 like 1)
- TUBA1A (tubulin alpha 1a)
- TUSC3 (tumor suppressor candidate 3)
- WFDC2 (WAP four-disulfide core domain 2)
- WSB1 (WD repeat and SOCS box containing 1)
- ZNF586 (zinc finger protein 586)

Down-regulated or lower (29):
ADGRG1 ATP13A3 AZGP1 CCDC92 CEMIP2 CREB1 DHRS2 DST EIF5A FBXW2 GLUL GNG11 HEG1 IGFBP1 LHFPL6 LYST MYB OSBPL8 PBX3 RAB31 SENP6 SH3GLB1 SHOX2 TARP TFAP2A
TOX3 UBE3C WASHC4 XK
